# LJP005 MCF7 24H-radicicol-1.11

Organism: Homo sapiens
Source: Enrichr library LINCS L1000 Chem Pert
Set type: genes differentially expressed after treatment with a drug or compound
Resource: https://clue.io/

Up-regulated or higher (109):
- PIK3R3 (phosphoinositide-3-kinase regulatory subunit 3)
- GPC3 (glypican 3)
- HSPA1A (heat shock protein family A (Hsp70) member 1A)
- LIMCH1 (LIM and calponin homology domains 1)
- IGFBP3 (insulin like growth factor binding protein 3)
- PLOD2 (procollagen-lysine,2-oxoglutarate 5-dioxygenase 2)
- WIPI1 (WD repeat domain, phosphoinositide interacting 1)
- SH3BP5 (SH3 domain binding protein 5)
- LPAR1 (lysophosphatidic acid receptor 1)
- PIR (pirin)
- ABCC5 (ATP binding cassette subfamily C member 5)
- AKR1B10 (aldo-keto reductase family 1 member B10)
- KDM3A (lysine demethylase 3A)
- FN1 (fibronectin 1)
- IGSF3 (immunoglobulin superfamily member 3)
- CRYZ (crystallin zeta)
- RBM47 (RNA binding motif protein 47)
- BAZ2B (bromodomain adjacent to zinc finger domain 2B)
- SFRP1 (secreted frizzled related protein 1)
- VAMP8 (vesicle associated membrane protein 8)
- NDRG1 (N-myc downstream regulated 1)
- ERBB2 (erb-b2 receptor tyrosine kinase 2)
- HSD17B11 (hydroxysteroid 17-beta dehydrogenase 11)
- PROM1 (prominin 1)
- AKR1C2 (aldo-keto reductase family 1 member C2)
- ZMYND8 (zinc finger MYND-type containing 8)
- BNIP3L (BCL2 interacting protein 3 like)
- WSB1 (WD repeat and SOCS box containing 1)
- COL4A5 (collagen type IV alpha 5 chain)
- STOM (stomatin)
- EFCAB14 (EF-hand calcium binding domain 14)
- HMGCR (3-hydroxy-3-methylglutaryl-CoA reductase)
- COL9A2 (collagen type IX alpha 2 chain)
- ADM (adrenomedullin)
- PINK1 (PTEN induced kinase 1)
- TXNIP (thioredoxin interacting protein)
- FTH1 (ferritin heavy chain 1)
- NQO1 (NAD(P)H quinone dehydrogenase 1)
- FAM117A (family with sequence similarity 117 member A)
- NFE2L1 (NFE2 like bZIP transcription factor 1)
- GABARAPL1 (GABA type A receptor associated protein like 1)
- CCDC28A (coiled-coil domain containing 28A)
- RAP1GAP (RAP1 GTPase activating protein)
- HMOX1 (heme oxygenase 1)
- AFF1 (ALF transcription elongation factor 1)
- TMEM45A (transmembrane protein 45A)
- CAB39 (calcium binding protein 39)
- DNAJB4 (DnaJ heat shock protein family (Hsp40) member B4)
- ACSL3 (acyl-CoA synthetase long chain family member 3)
- SERINC1 (serine incorporator 1)
- DHCR24 (24-dehydrocholesterol reductase)
- ABCB6 (ATP binding cassette subfamily B member 6 (LAN blood group))
- P4HA1 (prolyl 4-hydroxylase subunit alpha 1)
- HEY1 (hes related family bHLH transcription factor with YRPW motif 1)
- SLC5A3 (solute carrier family 5 member 3)
- NEDD4L (NEDD4 like E3 ubiquitin protein ligase)
- PDCD4 (programmed cell death 4)
- FOXJ3 (forkhead box J3)
- RAB11FIP5 (RAB11 family interacting protein 5)
- AKR1C3 (aldo-keto reductase family 1 member C3)
- ATP6V1A (ATPase H+ transporting V1 subunit A)
- FOLR1 (folate receptor alpha)
- FOXO4 (forkhead box O4)
- SLC11A2 (solute carrier family 11 member 2)
- DEFB1 (defensin beta 1)
- CD59 (CD59 molecule (CD59 blood group))
- SLC7A11 (solute carrier family 7 member 11)
- ABHD4 (abhydrolase domain containing 4, N-acyl phospholipase B)
- EGF (epidermal growth factor)
- TMEM41B (transmembrane protein 41B)
- SCPEP1 (serine carboxypeptidase 1)
- TXNRD1 (thioredoxin reductase 1)
- UFM1 (ubiquitin fold modifier 1)
- ADI1 (acireductone dioxygenase 1)
- CPD (carboxypeptidase D)
- GULP1 (GULP PTB domain containing engulfment adaptor 1)
- CREB3L2 (cAMP responsive element binding protein 3 like 2)
- QPRT (quinolinate phosphoribosyltransferase)
- SC5D (sterol-C5-desaturase)
- LOC100272216
- PERP (p53 apoptosis effector related to PMP22)
- TNFSF10 (TNF superfamily member 10)
- ME1 (malic enzyme 1)
- MAOA (monoamine oxidase A)
- HMGCS1 (3-hydroxy-3-methylglutaryl-CoA synthase 1)
- P4HA2 (prolyl 4-hydroxylase subunit alpha 2)
- AKAP9 (A-kinase anchoring protein 9)
- OSBPL9 (oxysterol binding protein like 9)
- NPC2 (NPC intracellular cholesterol transporter 2)
- DUSP3 (dual specificity phosphatase 3)
- CLDN8 (claudin 8)
- RAC2 (Rac family small GTPase 2)
- NEFM (neurofilament medium chain)
- PDLIM4 (PDZ and LIM domain 4)
- BNIP3 (BCL2 interacting protein 3)
- SFTPA2 (surfactant protein A2)
- SERPINH1 (serpin family H member 1)
- BRD8 (bromodomain containing 8)
- AMACR (alpha-methylacyl-CoA racemase)
- AKR1C1 (aldo-keto reductase family 1 member C1)
- ERBB4 (erb-b2 receptor tyrosine kinase 4)
- DDIT4 (DNA damage inducible transcript 4)
- TTC39A (tetratricopeptide repeat domain 39A)
- MLLT11 (MLLT11 transcription factor 7 cofactor)
- COL2A1 (collagen type II alpha 1 chain)
- GBE1 (1,4-alpha-glucan branching enzyme 1)
- HSP90B1 (heat shock protein 90 beta family member 1)
- FXR1 (FMR1 autosomal homolog 1)
- CALU (calumenin)

Down-regulated or lower (108):
- PYCR1 (pyrroline-5-carboxylate reductase 1)
- TMEM109 (transmembrane protein 109)
- CHN2 (chimerin 2)
- PPA1 (inorganic pyrophosphatase 1)
- MCM4 (minichromosome maintenance complex component 4)
- LYZ (lysozyme)
- TFF1 (trefoil factor 1)
- PAQR4 (progestin and adipoQ receptor family member 4)
- TAGLN (transgelin)
- PDSS1 (decaprenyl diphosphate synthase subunit 1)
- TK1 (thymidine kinase 1)
- DUT (deoxyuridine triphosphatase)
- LMNB1 (lamin B1)
- MCM3 (minichromosome maintenance complex component 3)
- NMU (neuromedin U)
- MTHFD1 (methylenetetrahydrofolate dehydrogenase, cyclohydrolase and formyltetrahydrofolate synthetase 1)
- PHLDA1 (pleckstrin homology like domain family A member 1)
- SPC25 (SPC25 component of NDC80 kinetochore complex)
- RAD51 (RAD51 recombinase)
- TIPIN (TIMELESS interacting protein)
- ATP2A2 (ATPase sarcoplasmic/endoplasmic reticulum Ca2+ transporting 2)
- CD47 (CD47 molecule)
- RANBP1 (RAN binding protein 1)
- PAFAH1B3 (platelet activating factor acetylhydrolase 1b catalytic subunit 3)
- CDC45 (cell division cycle 45)
- CDK2 (cyclin dependent kinase 2)
- MYBL1 (MYB proto-oncogene like 1)
- GINS2 (GINS complex subunit 2)
- FEN1 (flap structure-specific endonuclease 1)
- TNFRSF21 (TNF receptor superfamily member 21)
- ZFPM2 (zinc finger protein, FOG family member 2)
- CDC25A (cell division cycle 25A)
- AKAP12 (A-kinase anchoring protein 12)
- NBL1 (NBL1, DAN family BMP antagonist)
- RNASEH2A (ribonuclease H2 subunit A)
- ASF1B (anti-silencing function 1B histone chaperone)
- F12 (coagulation factor XII)
- CKLF (chemokine like factor)
- EIF4EBP1 (eukaryotic translation initiation factor 4E binding protein 1)
- MAPKAPK3 (MAPK activated protein kinase 3)
- DTL (denticleless E3 ubiquitin protein ligase adapter)
- RRS1 (regulator of ribosome synthesis 1)
- TJP2 (tight junction protein 2)
- TMEM176B (transmembrane protein 176B)
- DSCC1 (DNA replication and sister chromatid cohesion 1)
- MRPL15 (mitochondrial ribosomal protein L15)
- H2AX (H2A.X variant histone)
- MCM2 (minichromosome maintenance complex component 2)
- DCTPP1 (dCTP pyrophosphatase 1)
- SRM (spermidine synthase)
- CAV1 (caveolin 1)
- RAB31 (RAB31, member RAS oncogene family)
- GPM6A (glycoprotein M6A)
- EREG (epiregulin)
- FABP5 (fatty acid binding protein 5)
- ASRGL1 (asparaginase and isoaspartyl peptidase 1)
- IMPDH2 (inosine monophosphate dehydrogenase 2)
- DHFR (dihydrofolate reductase)
- AREG (amphiregulin)
- CENPU (centromere protein U)
- MELK (maternal embryonic leucine zipper kinase)
- CYP2A6 (cytochrome P450 family 2 subfamily A member 6)
- ID1 (inhibitor of DNA binding 1)
- JUN (Jun proto-oncogene, AP-1 transcription factor subunit)
- FOSB (FosB proto-oncogene, AP-1 transcription factor subunit)
- RFK (riboflavin kinase)
- PNP (purine nucleoside phosphorylase)
- PCK2 (phosphoenolpyruvate carboxykinase 2, mitochondrial)
- SPRED2 (sprouty related EVH1 domain containing 2)
- NELL2 (neural EGFL like 2)
- RRM2 (ribonucleotide reductase regulatory subunit M2)
- KRT23 (keratin 23)
- PRIM1 (DNA primase subunit 1)
- C3 (complement C3)
- LAGE3 (L antigen family member 3)
- FABP4 (fatty acid binding protein 4)
- CCNE2 (cyclin E2)
- GATM (glycine amidinotransferase)
- SLC5A6 (solute carrier family 5 member 6)
- MCM7 (minichromosome maintenance complex component 7)
- SERPINE1 (serpin family E member 1)
- TOR3A (torsin family 3 member A)
- EZH2 (enhancer of zeste 2 polycomb repressive complex 2 subunit)
- INPP4B (inositol polyphosphate-4-phosphatase type II B)
- HNRNPAB (heterogeneous nuclear ribonucleoprotein A/B)
- RGS16 (regulator of G protein signaling 16)
- PRR7 (proline rich 7, synaptic)
- NR2F1 (nuclear receptor subfamily 2 group F member 1)
- MYC (MYC proto-oncogene, bHLH transcription factor)
- SERPINE2 (serpin family E member 2)
- LOXL1 (lysyl oxidase like 1)
- CCDC85B (coiled-coil domain containing 85B)
- TMEM158 (transmembrane protein 158)
- DONSON (DNA replication fork stabilization factor DONSON)
- TMSB15A (thymosin beta 15A)
- CDC6 (cell division cycle 6)
- MCM10 (minichromosome maintenance 10 replication initiation factor)
- PDGFRA (platelet derived growth factor receptor alpha)
- PLA2G2A (phospholipase A2 group IIA)
- CDCA4 (cell division cycle associated 4)
- EGR3 (early growth response 3)
- NXT1 (nuclear transport factor 2 like export factor 1)
- GINS1 (GINS complex subunit 1)
- RPIA (ribose 5-phosphate isomerase A)
- VCAM1 (vascular cell adhesion molecule 1)
- MCM6 (minichromosome maintenance complex component 6)
- GALE (UDP-galactose-4-epimerase)
- MYBL2 (MYB proto-oncogene like 2)
